# LJP006 HA1E 24H-AZD-7762-0.12

Organism: Homo sapiens
Source: Enrichr library LINCS L1000 Chem Pert
Set type: genes differentially expressed after treatment with a drug or compound
Resource: https://clue.io/

Up-regulated or higher (56):
- MYOF (myoferlin)
- FGL2 (fibrinogen like 2)
- GADD45A (growth arrest and DNA damage inducible alpha)
- STAT1 (signal transducer and activator of transcription 1)
- TAP1 (transporter 1, ATP binding cassette subfamily B member)
- GAL (galanin and GMAP prepropeptide)
- CD163 (CD163 molecule)
- EREG (epiregulin)
- CD36 (CD36 molecule (CD36 blood group))
- OAS3 (2'-5'-oligoadenylate synthetase 3)
- SERPINB5 (serpin family B member 5)
- APP (amyloid beta precursor protein)
- NR4A2 (nuclear receptor subfamily 4 group A member 2)
- CLU (clusterin)
- TCN1 (transcobalamin 1)
- SQOR (sulfide quinone oxidoreductase)
- PCSK1 (proprotein convertase subtilisin/kexin type 1)
- CPE (carboxypeptidase E)
- PERP (p53 apoptosis effector related to PMP22)
- H2BC12 (H2B clustered histone 12)
- KLF5 (KLF transcription factor 5)
- S100P (S100 calcium binding protein P)
- DNAJC12 (DnaJ heat shock protein family (Hsp40) member C12)
- ID1 (inhibitor of DNA binding 1)
- CGA (glycoprotein hormones, alpha polypeptide)
- GDF15 (growth differentiation factor 15)
- FDXR (ferredoxin reductase)
- SAT1 (spermidine/spermine N1-acetyltransferase 1)
- GCH1 (GTP cyclohydrolase 1)
- CHGB (chromogranin B)
- PRKACB (protein kinase cAMP-activated catalytic subunit beta)
- DDB2 (damage specific DNA binding protein 2)
- SCPEP1 (serine carboxypeptidase 1)
- OAS1 (2'-5'-oligoadenylate synthetase 1)
- PLSCR1 (phospholipid scramblase 1)
- C1QB (complement C1q B chain)
- PMAIP1 (phorbol-12-myristate-13-acetate-induced protein 1)
- TRIM22 (tripartite motif containing 22)
- TMEM176B (transmembrane protein 176B)
- SESN1 (sestrin 1)
- BTG1 (BTG anti-proliferation factor 1)
- CXCL9 (C-X-C motif chemokine ligand 9)
- ALDH1A1 (aldehyde dehydrogenase 1 family member A1)
- DDX52 (DExD-box helicase 52)
- FCGR1BP (Fc gamma receptor Ib, pseudogene)
- TOB1 (transducer of ERBB2, 1)
- TMT1A (thiol methyltransferase 1A)
- COBL (cordon-bleu WH2 repeat protein)
- JUNB (JunB proto-oncogene, AP-1 transcription factor subunit)
- CDKN1A (cyclin dependent kinase inhibitor 1A)
- FABP4 (fatty acid binding protein 4)
- BTG2 (BTG anti-proliferation factor 2)
- C1QA (complement C1q A chain)
- SOD2 (superoxide dismutase 2)
- CSGALNACT1 (chondroitin sulfate N-acetylgalactosaminyltransferase 1)
- H2BC12L (H2B clustered histone 12 like)

Down-regulated or lower (61):
- ADAM12 (ADAM metallopeptidase domain 12)
- ADM (adrenomedullin)
- AK4 (adenylate kinase 4)
- ALB (albumin)
- ANPEP (alanyl aminopeptidase, membrane)
- ARL4C (ARF like GTPase 4C)
- AUTS2 (activator of transcription and developmental regulator AUTS2)
- CA12 (carbonic anhydrase 12)
- CAV1 (caveolin 1)
- CD74 (CD74 molecule)
- CD99 (CD99 molecule (Xg blood group))
- CDKN2A (cyclin dependent kinase inhibitor 2A)
- CNN3 (calponin 3)
- COL1A2 (collagen type I alpha 2 chain)
- COL5A1 (collagen type V alpha 1 chain)
- CSRP2 (cysteine and glycine rich protein 2)
- DCT (dopachrome tautomerase)
- EMP1 (epithelial membrane protein 1)
- FN1 (fibronectin 1)
- FUT8 (fucosyltransferase 8)
- GPC3 (glypican 3)
- GRB10 (growth factor receptor bound protein 10)
- HAT1 (histone acetyltransferase 1)
- INSIG1 (insulin induced gene 1)
- IVNS1ABP (influenza virus NS1A binding protein)
- LAPTM4B (lysosomal protein transmembrane 4 beta)
- LGALS3 (galectin 3)
- LOX (lysyl oxidase)
- LTF (lactotransferrin)
- LUM (lumican)
- MAPT (microtubule associated protein tau)
- MEIS2 (Meis homeobox 2)
- MICAL2 (microtubule associated monooxygenase, calponin and LIM domain containing 2)
- MLANA (melan-A)
- MXI1 (MAX interactor 1, dimerization protein)
- NQO1 (NAD(P)H quinone dehydrogenase 1)
- NT5DC2 (5'-nucleotidase domain containing 2)
- NXN (nucleoredoxin)
- PCOLCE (procollagen C-endopeptidase enhancer)
- PDGFC (platelet derived growth factor C)
- PI3 (peptidase inhibitor 3)
- PMEL (premelanosome protein)
- PODXL (podocalyxin like)
- S100A4 (S100 calcium binding protein A4)
- SEMA3C (semaphorin 3C)
- SEPTIN6 (septin 6)
- SPARC (secreted protein acidic and cysteine rich)
- SST (somatostatin)
- STC2 (stanniocalcin 2)
- STK10 (serine/threonine kinase 10)
- THY1 (Thy-1 cell surface antigen)
- TIMP3 (TIMP metallopeptidase inhibitor 3)
- TNS1 (tensin 1)
- TNS3 (tensin 3)
- TPST2 (tyrosylprotein sulfotransferase 2)
- TYR (tyrosinase)
- UCHL1 (ubiquitin C-terminal hydrolase L1)
- WNT5B (Wnt family member 5B)
- ZFP36L1 (ZFP36 like 1 zinc finger CCCH-type)
- ZIC1 (Zic family zinc finger 1)
- ZNF395 (zinc finger protein 395)
